Organism: Homo sapiens
Source: Harmonizome dataset NIBR DRUG-seq U2OS MoA Box Gene Expression Profiles
Set type: drug perturbation
Association: gene-drug perturbation associations by differential expression of gene following drug perturbation
Measurement: gene expression by RNA-seq

Increased expression (17):
RPS18 RPS14 MYL2 SCNN1A SPCS1 RPL15 PAXX ELOB SERPINE1 MT2A RPS16 COPS8 MT1E TMEM208 RPL18 VAPA PASD1

Decreased expression (11):
- SLC6A4 (solute carrier family 6 member 4)
- AQR (aquarius intron-binding spliceosomal factor)
- PDXDC1 (pyridoxal dependent decarboxylase domain containing 1)
- PITPNB (phosphatidylinositol transfer protein beta)
- DHX33 (DEAH-box helicase 33)
- CCDC50 (coiled-coil domain containing 50)
- DENND5A (DENN domain containing 5A)
- PTP4A2 (protein tyrosine phosphatase 4A2)
- NUP43 (nucleoporin 43)
- XRN2 (5'-3' exoribonuclease 2)
- PHF19 (PHD finger protein 19)

Gene list: AA-80-XK94_1uM
Dose=1uM, 4-Hydroxy-1-methyl-3-[5-[methyl-(2,2,6,6-tetramethylpiperidin-4-yl)amino]-1,3,4-thiadiazol-2-yl]quinolin-2-one, splicing modulator targeting RNU1-4, SNRPC, RNU1-3, RNU1-2, RNU1-1 (Novartis, 136611479)
Link: https://pubchem.ncbi.nlm.nih.gov/compound/136611479
